Set: CPC006 HT29 6H-abt-751-10.0
Species: Homo sapiens
Database: Enrichr library LINCS L1000 Chem Pert
Set type: genes differentially expressed after treatment with a drug or compound
Resource: https://clue.io/

Up-regulated or higher (67):
- ABCF2 (ATP binding cassette subfamily F member 2)
- ADAM17 (ADAM metallopeptidase domain 17)
- AHNAK (AHNAK nucleoprotein)
- ANKRA2 (ankyrin repeat family A member 2)
- AP1M2 (adaptor related protein complex 1 subunit mu 2)
- APMAP (adipocyte plasma membrane associated protein)
- APOE (apolipoprotein E)
- ARHGAP28 (Rho GTPase activating protein 28)
- ASXL2 (ASXL transcriptional regulator 2)
- ATG9A (autophagy related 9A)
- ATP2B1 (ATPase plasma membrane Ca2+ transporting 1)
- BCKDHB (branched chain keto acid dehydrogenase E1 subunit beta)
- BTD (biotinidase)
- CACNG5 (calcium voltage-gated channel auxiliary subunit gamma 5)
- CAPN10 (calpain 10)
- CAPZA2 (capping actin protein of muscle Z-line subunit alpha 2)
- CCL18 (C-C motif chemokine ligand 18)
- CD86 (CD86 molecule)
- CD8A (CD8 subunit alpha)
- CDC14B (cell division cycle 14B)
- CDC40 (cell division cycle 40)
- CHD8 (chromodomain helicase DNA binding protein 8)
- CHRNA4 (cholinergic receptor nicotinic alpha 4 subunit)
- CILP (cartilage intermediate layer protein)
- CNPPD1 (cyclin Pas1/PHO80 domain containing 1)
- COL1A1 (collagen type I alpha 1 chain)
- CREB1 (cAMP responsive element binding protein 1)
- CREB3L1 (cAMP responsive element binding protein 3 like 1)
- CSH1 (chorionic somatomammotropin hormone 1)
- CSNK1G1 (casein kinase 1 gamma 1)
- CTBP2 (C-terminal binding protein 2)
- CTNNAL1 (catenin alpha like 1)
- DCAF6 (DDB1 and CUL4 associated factor 6)
- DGCR11 (DiGeorge syndrome critical region gene 11)
- DKK3 (dickkopf Wnt signaling pathway inhibitor 3)
- DNAI2 (dynein axonemal intermediate chain 2)
- DNASE1L1 (deoxyribonuclease 1 like 1)
- DRAM1 (DNA damage regulated autophagy modulator 1)
- DSG2 (desmoglein 2)
- EBAG9 (estrogen receptor binding site associated antigen 9)
- EDEM3 (ER degradation enhancing alpha-mannosidase like protein 3)
- ENPP1 (ectonucleotide pyrophosphatase/phosphodiesterase 1)
- EPS8L1 (EPS8 signaling adaptor L1)
- EZH2 (enhancer of zeste 2 polycomb repressive complex 2 subunit)
- FFAR2 (free fatty acid receptor 2)
- FGF5 (fibroblast growth factor 5)
- GAS2 (growth arrest specific 2)
- HEBP1 (heme binding protein 1)
- HLA-DRA (major histocompatibility complex, class II, DR alpha)
- HLF (HLF transcription factor, PAR bZIP family member)
- HLTF (helicase like transcription factor)
- HOMER2 (homer scaffold protein 2)
- IKBKE (inhibitor of nuclear factor kappa B kinase subunit epsilon)
- JPT2 (Jupiter microtubule associated homolog 2)
- P4HTM (prolyl 4-hydroxylase, transmembrane)
- PAPPA2 (pappalysin 2)
- PIGB (phosphatidylinositol glycan anchor biosynthesis class B)
- POP4 (POP4 ribonuclease P/MRP subunit)
- RBMX (RNA binding motif protein X-linked)
- RFC5 (replication factor C subunit 5)
- SH3BP5 (SH3 domain binding protein 5)
- SORBS3 (sorbin and SH3 domain containing 3)
- TCERG1 (transcription elongation regulator 1)
- TMEM230 (transmembrane protein 230)
- TMEM59L (transmembrane protein 59 like)
- UBE2J1 (ubiquitin conjugating enzyme E2 J1)
- VAV3 (vav guanine nucleotide exchange factor 3)

Down-regulated or lower (13):
ANK1, AURKA, CACTIN, CAPRIN1, CASKIN2, CCNC, GAL, LILRB3, NPHP4, NPRL3, SOS2, SYNRG, TP53BP1
